Perturbed factor: HIC1 (DataSet_03_118)
Species: Homo sapiens
Database: KnockTF
Method: differential expression after knockdown or knockout of a transcription factor or cofactor; direction is not given

Most changed genes, in the source's order (500):
CYP2J2, LRRC3B, SPATA18, LOC153684, GEMIN5, MAP3K12, HPS6, TOX4, PRSS1, CACNG1, NFIL3, IFT46, ADAM6, OR7E24, PIGY, STAG3L4, TRHR, UBQLN4, IL17B, PDE6G, DNASE2B, ZSCAN5A, MERTK, SLC9A6, SOX18,
ZNF710, NIPBL, COL6A4P2, SPP1, FIGNL1, PUS7L, TBC1D10A, ZMYM4, PTH1R, ZNF683, LOXL4, CEBPB, FAP, PLCB2, NDUFAB1, ZNHIT3, TLR6, RAE1, ANKRD37, FUT4, TLN2, NDUFC1, HERC2P4, CORO1C, AIPL1,
CAPN6, DCPS, DYRK4, KRT39, SKA1, PHLDB1, AEBP2, SKAP1, MAN2A1, FABP12, C3P1, DLG4, HSF2, MLXIPL, GADL1, MMP9, C20orf144, ACTL6A, TAS1R2, PCDHGB3, NEUROD6, CYP2W1, VARS1, GATAD2B, SNORA5A,
SWAP70, THAP9, ITPA, CD55, PRELID3A, PELP1, C11orf91, MRPL28, ARFGEF2, NFKBIZ, IL17REL, FOSL2, CCDC68, CCR3, GPR63, SEMA3D, PATZ1, ANKMY2, ELP4, MYOC, MSRB3, IK, TARP, SFTPA1, AKR7L,
SEC61A1, AP2A1, SPOCD1, DNAH9, PGM1, CNOT9, PSG6, C11orf65, LOC100128398, GSTM1, SAMD11, CLEC1A, CIB2, LOC100134368, ZNF648, DMRTC1, SCAF1, EOMES, SOSTDC1, PRMT6, ADORA3, SYP, OR6Q1, FAM117A, HMGB3,
LRRC8E, TLX2, DAAM1, SNRPF, SOX4, PGF, FZD9, AQP11, ARHGAP8, ACAP2, FAM234B, INPP1, NEUROD1, ACADM, BAMBI, SIGLEC7, KRTAP11-1, ATP6V0E1, RBM6, LRP2BP, TREML4, GFPT1, FARSA, NKX2-1, FSTL3,
PALB2, LEUTX, ELF3, CCNF, LEMD1, FKBP7, OR6Y1, MYEOV, DYNC1H1, GABRG2, FOLH1B, AUP1, DKK2, TMEM168, WNT11, PCDH20, NDUFB9, MCCC1, OR1A2, JARID2, CLTB, RCHY1, TSPAN2, DYRK2, MRPL17,
CARD10, KRT16P3, TSPAN18, SLC35D1, GFUS, FAM180A, RPL38, CDC37, BLTP3B, PLG, ZNF681, OR10P1, NT5C1A, TTC7B, TMEM107, RHOV, SCGB3A1, THEM5, MYBL2, TFR2, AKAP6, NRTN, COLQ, KLK15, INTU,
NR2F2, HMSD, ROPN1, CHMP4B, C12orf57, RPA3, PTBP2, SLC26A1, SCARNA9L, DNAJC6, MFSD2A, SLC35B4, EXD2, ACTL7B, BYSL, GATA5, KRTAP6-2, ACTR5, ETFRF1, RPL37, ESD, MCM7, SNRNP200, PGLYRP3, CA7,
LANCL2, CCDC30, KRTAP5-2, CXCL9, MATN2, PXDNL, RCOR1, SLC2A14, LRG1, DEPDC5, ZNF33B, ACLY, TPPP, C7, KCNH2, UBA1, KCNH1, PIK3R4, TREH, TOM1L1, DLEC1, TMUB1, KBTBD13, GNG5, BFAR,
MAPRE2, PPFIA4, C1QTNF8, DKFZP586I1420, SPTY2D1, EIF4EBP1, S100A10, FAM114A2, INPP5E, FAM124B, MCL1, HORMAD1, SIRT7, SGSM3, SLC12A4, SNORA53, RILP, NANP, RPL39L, SLC10A2, NUFIP1, SNORA44, IGFL3, TIFAB, GZMH,
EPS8L2, PIGV, LOC442028, HDGFL1, SOCS5, RCSD1, MTMR1, FAM182A, EEF1B2, TMEM179, NOVA2, PRSS50, CRIP2, TSPAN16, RASSF7, TINAGL1, TAS2R5, UCHL1, CDK6, ZBED6, EFNA5, RHD, CACNG3, NKX1-2, PAK5,
OR8A1, MKI67, RWDD2B, ZNF512B, TTI1, MRGPRD, LOC100500773, OR4K17, ARHGDIA, UBE2S, KLC4, AKAP13, ZIC5, REL, GLDC, ZNF551, YIPF5, CPN2, CMTM1, GATA3, DGKZ, MEPE, ZNF143, ALDH1L1, CYP4F22,
BGLAP, TBX19, KCNS3, SGPP1, SNORD114-20, YIPF3, EHD2, HSD3B2, ECT2L, SLC4A11, PRKCH, ZC4H2, KLKP1, DAZ1, ST6GAL2, SULT1A2, IL13RA2, SUGT1P3, TWF2, ST18, PACRG, HOXC8, MTA2, SNORA8, ESM1,
MAN2B2, BACC1, NUDCD3, IL11RA, RUVBL2, RNFT1, KIF1A, RASA1, PPP1R14D, TTK, CHKB, OSGIN1, RPS6KA2, ATXN7, AIMP1, APPL1, ASB12, TRIB2, IGF1R, TUBGCP3, STXBP1, FAM43B, MRPS23, PIAS2, FBXW7,
SLC24A5, C1orf185, SNORD34, FHOD1, RRP7A, TUSC2, GARRE1, SNORD55, ZNF605, PRR22, SPATA19, CABLES2, CWF19L2, DOCK1, PDCD7, SYNPR, MPP4, EXOC1, WDR62, LPCAT4, CPEB1, C14orf119, NMUR1, YPEL4, PDE6H,
SAMD9L, CHST15, MRPL16, PIM1, BSPH1, RICTOR, PCDHA11, EXOSC8, OR8D4, SYNGAP1, SNORD114-27, RPL41, FXYD6, CPO, MTCH2, SMARCD2, DKK1, AQP7P3, WFDC12, MRPS7, C3orf52, DNAJC22, SH3BP4, TIRAP, NRG4,
OR51M1, WDR88, FAAP24, MYH8, KRCC1, AXIN1, ACAP1, TMEM266, FHAD1, ADAMTS12, MRPL15, A1BG, ZSCAN29, KHNYN, SP2, SPDYA, GRIN1, CFL2, NUAK1, GLI4, DPPA4, OLFML3, TMEM14A, KLHL3, RTN4IP1,
ISLR, SLC22A2, LUZP2, MTMR9LP, UAP1, DCHS1, ELOA2, XYLT1, VCP, LRP10, USP54, MACROH2A2, OR11A1, CD2AP, SSNA1, FHIP2B, IRAK1BP1, OR4C15, ARL4C, ZNF616, TSGA13, MRM3, RDH11, HCST, NUAK2,
CCNB3, MAPK12, TFB2M, TTYH3, RAB30, ACBD6, S100A12, ACAD10, HNRNPH1, FZD4, TADA3, ASCL3, RBFOX1, DHX37, FKBPL, NNAT, FAM47A, MIB2, LMTK2, RPL3, DNAH1, AHCYL1, CD163L1, PLEKHG7, MSX2P1
